# Vernakalant

Organism: Homo sapiens
Source: Enrichr library LINCS L1000 Chem Pert Consensus Sigs
Set type: genes differentially expressed after treatment with a drug or compound
Resource: https://maayanlab.cloud/sigcom-lincs/#/Download

Up-regulated or higher (247):
ABCC4, ACAA1, ACKR1, ACOT7, ACTB, ADA, ADA2, ADARB1, ADD3, ADI1, AHCYL1, AHSG, AIFM1, AIM2, AK4, AKR1C3, ALAD, ALDH1A3, ALDH3A1, ALDH5A1, ALDH6A1, ALOX5, AMACR, ANKRD17, APLP2,
APOA1, APOA2, APOBEC3B, APOL1, ARB2A, ASL, AUTS2, C1RL, C7, CA12, CADM1, CANX, CCL19, CCNA2, CCR7, CD34, CD59, CD86, CD99, CHI3L1, CHL1, CKB, CLCA2, CLMN, CLSTN1,
CMTM6, CNOT4, COL4A6, COPS7A, COQ8A, COTL1, CP, CSRP1, CXCL10, CYP2E1, DAAM1, DCBLD2, DEFB1, DHCR24, DLST, DMXL2, DPYD, DRC9, E2F2, EFEMP1, EFNB2, EHBP1, EIF1AY, ELL2, ENO2,
EPHB2, EPHX1, EPHX2, ERBB4, FABP7, FGFR3, FKBP1A, FNBP1, FOLR1, FOXG1, FUCA1, G6PD, GADD45B, GALC, GALNT12, GALNT2, GANAB, GAS7, GCLC, GGH, GLDC, GLUD2, GNA13, GNAQ, GPRC5A,
GTF2I, HACD1, HACD2, HACD3, HEATR1, HIPK3, HMGCS2, HOXB7, HP, HSD17B4, HSDL2, IFI44L, IGFBP2, IGFBP4, IGFBP5, IGSF3, IKZF1, IL2RB, INPP5A, IQGAP1, ITGA6, ITGB4, ITPR1, KANK2, KAT2B,
KCNN4, KDM5D, KIF20A, KLK11, KRT6A, KRT7, KYNU, LCK, LEF1, LGR5, LIMK2, LMNB1, LMO4, LSP1, LTF, LYST, MAL, MAVS, MBOAT2, MCM3, MELK, MRPS2, MS4A1, MUC1, MUC16,
NAAA, NCOA4, NHERF1, NIPSNAP2, NOTCH1, NPIPB3, NPR3, NQO1, PAX6, PBX1, PCDH9, PDAP1, PDHA1, PFKL, PFKM, PFN2, PGD, PLAGL1, PLCB1, PLCE1, PNOC, PPOX, PPP4R3A, PRDX1, PRKCA,
PRKCB, PRKCQ, PROM1, PRPF6, PRSS21, PRSS3, PRUNE2, PSIP1, PSMD3, PTBP3, PTCH1, PTGS2, PTK2, PUF60, PURA, PYGB, RABGAP1L, RAC2, RC3H2, REEP5, RERE, RGS13, RHOH, RNF167, ROCK2,
RPS4Y1, RXRA, S100A12, S100A2, S100A9, SFRP1, SHC1, SKAP1, SLC15A2, SLC1A3, SLC26A2, SLC2A1, SLC39A4, SLC5A6, SLC6A6, SLC7A7, SORD, SORT1, SRC, SSBP2, STRA6, TARBP1, TCF4, TCF7, TGFBI,
TGM2, TLE4, TLK2, TLR4, TM9SF4, TMOD1, TMOD3, TMX4, TNFSF10, TNS3, TOP2A, TPM4, TSC22D1, TSPAN7, TTC3, UBA1, UPK1B, UTRN, VTCN1, ZBED2, ZBTB38, ZMYND8

Down-regulated or lower (245):
A2M AAMDC ABCA8 ACTA2 ACVR1 ADAM8 ADAM9 ADGRF5 ADGRG6 ADIPOQ ADIRF ADRB2 AKIRIN1 ALG8 AMPH ANKRD11 APBB2 ARMCX1 ARMCX2 ASPN ATP1A2 BAMBI BEX4 BMP2 BMP4
BPHL BPIFA1 CADPS2 CALB2 CAPN6 CAV2 CCK CCL20 CCL5 CCND1 CD53 CD55 CD69 CD93 CEACAM5 CGA CHGA CITED1 CLEC2B CLGN CLNS1A COL10A1 CPB1 CPE CRY1
CSNK2B CX3CR1 CXCL1 CXCL14 CXCL2 CXCL3 CXCL5 CXCL8 CYTIP DACH1 DAXX DDIT3 DDX21 DNAJB9 DOCK4 DPP4 ECHDC3 EEF1A2 EEF1E1 EFNA1 ELOVL2 ENOPH1 ENPP1 EPB41L3 ESR1
EVI2A FBXO2 FILIP1L FNBP1L FRZB FST FUT1 GAS1 GCNT3 GDF15 GNA15 GOLGA8H GPNMB GPX1 GPX4 GRB14 GREM1 GULP1 HLA-DRA HMGB3 HOPX HSPA1A HSPB8 ICAM1 IFI27
IFNGR1 IFRD2 IL1B ISG20 ISYNA1 JCHAIN KCNS3 KCTD14 KIF1A LACTB2 LAMA2 LAMP5 LCN2 LGALS4 LITAF LPAR6 LPCAT1 LRRC17 LSM5 LUM LYZ MAFB MAFG MAP1LC3B MAPKAPK2
MARCKS MATN2 MDK MFAP5 MMP3 MORC4 MPDZ MT1E MTUS1 MUC2 MYLK MYO6 NARS2 NEDD4L NEFH NEFM NELL2 NFKBIE NME3 NTAN1 NVL OGN OSR2 PAK1 PAPSS2
PCDH8 PCSK1N PCSK6 PDGFD PDGFRL PDLIM3 PDZK1IP1 PEG3 PHF1 PHLDA1 PHLDA2 PJA1 PKP2 PLCB3 PLEKHM1 PLIN2 PLK1 PLK2 PLN PLS3 PLXNC1 PMM2 POSTN PPIF PSMB8
PTGER3 PTX3 PYCARD RARRES2 RFNG RGCC RGS1 RGS10 RGS5 RNASE1 ROBO1 RRP12 RSF1 RTN2 S100A10 S100P SAMD4A SCGB2A2 SCUBE2 SDC1 SDS SEC11A SEMA6A SERPINB2 SERPINF1
SERPINI1 SFRP4 SFTPB SHB SIX1 SNAP25 SNCA SPINK1 SPON2 SPP1 SQSTM1 SRGN STAB1 STAR STAT3 STK10 STX3 SYT1 TCEAL9 TFF1 THAP12 THBS2 THBS4 TIMM22 TM4SF4
TMEM126B TNFAIP6 TNNT1 TRIB3 TRIM36 TTC39A TUBB2A TXNDC9 TYROBP UCHL1 UPP1 UVRAG VAMP8 VNN1 VPS35 VSNL1 WASHC4 WTAP ZFPM2 ZSCAN16
